# CPC010 MCF7 24H-BRD-K65955264-10.0

Organism: Homo sapiens
Source: Enrichr library LINCS L1000 Chem Pert
Set type: genes differentially expressed after treatment with a drug or compound
Resource: https://clue.io/

Up-regulated or higher (146):
HSD17B11 DSG2 RRP8 CCDC106 CAV2 ANXA2P2 HNF4G GREM2 CALM1 CREB1 COX16 ADCY2 CD81 FAM50A KCNK1 PTK2B ASMTL ABCA5 REEP5 EI24 ERLIN1 FBLN1 CELF3 SLC27A3 DCAF10
APOE FBXL12 RAD50 IGFBP1 DLGAP4 BTF3P11 CSF2RA NR3C1 CRIM1 UBQLN2 FPR3 PPIL2 PRKCI JUN CCL11 ATRAID DLGAP2 ITPR1 DERA ALG12 CMAS MVB12B SORBS3 CDHR1 ANXA2P1
FOXC2 ETV2 BTNL2 STK10 BHLHE40 DDX18 DNMT3L AQP1 BATF CFH APEH BNC2 LAP3 CROCC IL21R REG1CP DICER1 DPM2 MAIP1 AHR FOXF1 CCR9 PROS1 DNAH9 EDAR
ABCA6 AKR1C2 FOXM1 AKIRIN2-AS1 CLU B9D2 CRY2 HAVCR1 COL1A1 ITGB1 CASKIN2 SNCA ESR1 PMM2 RNF34 C11orf71 USP14 ITGB6 APC ANP32A APBB2 CHRNA9 ATXN2L ITGB5 ANKRD12
CBLL1 PPARG PAX4 TAF1A CEP68 UNC93B1 GULP1 DYNC2LI1 TRIM13 ADH5 ITGA8 FOXRED2 CEP76 CYLD PNP AMACR PRCP TLCD3A CTRB2 ALMS1 GPC1 GRID2 CEP85 GNL3L CCL25
ARID5B ASRGL1 PLCE1 SMC1A SYNGR3 ENSA ERGIC3 GAPDH VWA7 COL8A2 EP300 ATXN1 CDC45 DTL HNRNPM CLN3 CPD ADCYAP1 INVS FERRY3 MIA2

Down-regulated or lower (160):
GFI1B, CTAG2, PTMA, CASK, TGFBR2, HPCA, CD84, ATP8B4, ADPRM, ATP5MJ, AP4S1, CNOT4, ARMC8, CCT3, ANKLE2, BABAM2, CACNG2, ARSB, APAF1, DUSP3, CENPA, ANGPT2, CD47, ALOX12B, CACNG1,
ALAD, TFDP1, EIF4G1, EFNA4, ASNS, ADGRA2, DEGS1, H2AC8, IKBKE, TIMM17B, SATB1, EXOC2, TRAM2, COL4A6, BCL2, PIP4K2B, PTPRC, MRM2, ADCY1, ANKHD1, GAS7, CMA1, FCAR, DYNC1H1, CDKL5,
CCNC, AMBRA1, NIBAN1, FUBP1, AMH, ARHGDIB, IKBKB, OXCT1, PTPN21, H2AC6, ATP2A3, PPP1R13B, ADGRE3, EED, DDX19A, SACK1E, LSR, MYL9, FERMT2, DNAJA2, CES3, TOR1A, CXCL2, ASTN1, GPM6A,
CDC16, DLK2, APOC4, DHRS7B, ELMO1, CYP2C9, ANXA3, FOLH1, MBTPS1, GTF2A1, APP, GNB3, GUCY1A2, FXYD3, ALOX12, RALA, AMD1, PPP1R14B, ALOX5, ZC2HC1C, DCAKD, CD6, CD86, GRK3, ASGR2,
H2AZ2, FGFR2, ARHGAP26, ANKRD12, CDH18, EFCAB14, H2BC5, WASF3, COL5A1, HNRNPC, ATP6V1D, ACTR5, FUT2, FLJ11292, BCAR3, LAGE3, BRCA2, BAD, ACOT13, AP1M2, DAXX, STX4, ABHD2, COX5B, ADAM5,
JMJD6, PSME2, ZBTB38, DBN1, GMIP, ANKRD2, CLSTN1, WIPF2, DOT1L, ASB1, CNTLN, GPX7, FLAD1, H2AC4, PHGDH, GDF2, ELF4, APPBP2, GUCA2B, DSN1, PAFAH1B3, GPATCH3, GNAS, GML, COX6A1,
AEBP1, ACTB, BCL6, PTPRF, ADAM3A, IMPG1, IL1B, DLX4, FGF18, ARL1
